CPC008 A375 24H-thiophene-2-carboxylic acid benzothiazol-2-ylamide mls-0446110.0001-10.0
Homo sapiens, Enrichr library LINCS L1000 Chem Pert

Set type: genes differentially expressed after treatment with a drug or compound
Resource: https://clue.io/

Up-regulated or higher (68):
- ABHD6 (abhydrolase domain containing 6, acylglycerol lipase)
- ADCK2 (aarF domain containing kinase 2)
- APEH (acylaminoacyl-peptide hydrolase)
- ART3 (ADP-ribosyltransferase 3 (inactive))
- ASMTL (acetylserotonin O-methyltransferase like)
- ATP11B (ATPase phospholipid transporting 11B (putative))
- ATP2C1 (ATPase secretory pathway Ca2+ transporting 1)
- C1orf56 (chromosome 1 open reading frame 56)
- CBLL1 (Cbl proto-oncogene like 1)
- CCDC92 (coiled-coil domain containing 92)
- CEP104 (centrosomal protein 104)
- CNPPD1 (cyclin Pas1/PHO80 domain containing 1)
- COCH (cochlin)
- COIL (coilin)
- COL10A1 (collagen type X alpha 1 chain)
- CPD (carboxypeptidase D)
- CYP1A2 (cytochrome P450 family 1 subfamily A member 2)
- EMILIN1 (elastin microfibril interfacer 1)
- FBLN2 (fibulin 2)
- FGA (fibrinogen alpha chain)
- FSD1 (fibronectin type III and SPRY domain containing 1)
- GFPT2 (glutamine--fructose-6-phosphate transaminase 2)
- GGCX (gamma-glutamyl carboxylase)
- GOSR1 (golgi SNAP receptor complex member 1)
- HACL2 (2-hydroxyacyl-CoA lyase 2)
- HUNK (hormonally up-regulated Neu-associated kinase)
- IGHM (immunoglobulin heavy constant mu)
- IL16 (interleukin 16)
- IMPG1 (interphotoreceptor matrix proteoglycan 1)
- ITGA2B (integrin subunit alpha 2b)
- ITGA4 (integrin subunit alpha 4)
- ITM2B (integral membrane protein 2B)
- KAT7 (lysine acetyltransferase 7)
- KCNN2 (potassium calcium-activated channel subfamily N member 2)
- KHDRBS3 (KH RNA binding domain containing, signal transduction associated 3)
- KIF18B (kinesin family member 18B)
- LOX (lysyl oxidase)
- MBNL1 (muscleblind like splicing regulator 1)
- MEAK7 (MTOR associated protein MEAK7)
- NOP14-AS1 (NOP14 antisense RNA 1)
- NPM1 (nucleophosmin 1)
- NPRL3 (NPR3 like, GATOR1 complex subunit)
- NRIP3 (nuclear receptor interacting protein 3)
- NRXN2 (neurexin 2)
- OTOF (otoferlin)
- PAPPA2 (pappalysin 2)
- PATJ (PATJ crumbs cell polarity complex component)
- PAX4 (paired box 4)
- PLCE1 (phospholipase C epsilon 1)
- POU3F2 (POU class 3 homeobox 2)
- PPP6R1 (protein phosphatase 6 regulatory subunit 1)
- PRPF18 (pre-mRNA processing factor 18)
- PRY (PTPN13 like Y-linked)
- SIGLEC8 (sialic acid binding Ig like lectin 8)
- SPICE1 (spindle and centriole associated protein 1)
- TBC1D1 (TBC1 domain family member 1)
- TFCP2 (transcription factor CP2)
- ULK2 (unc-51 like autophagy activating kinase 2)
- VCL (vinculin)
- WASHC3 (WASH complex subunit 3)
- WFDC8 (WAP four-disulfide core domain 8)
- ZNF33B (zinc finger protein 33B)
- ZSCAN5A (zinc finger and SCAN domain containing 5A)
- ZSWIM1 (zinc finger SWIM-type containing 1)
- ZWILCH (zwilch kinetochore protein)
- ZWINT (ZW10 interacting kinetochore protein)
- ZXDB (zinc finger X-linked duplicated B)
- ZXDC (ZXD family zinc finger C)

Down-regulated or lower (137):
ABCA2, ABCF3, ABCG1, ABR, ACAT2, ACRV1, ACSL5, ADAM5, ADM, ADRB2, ADSS2, AKT2, ALDH4A1, ALOX5AP, AMIGO2, AR, ARHGAP25, ARHGEF18, ATP2B1, ATP2C1, ATPAF2, AUP1, B4GALT1, BACE2, BHLHE40,
BLCAP, BRINP3, BTN2A1, BZW1, C2CD2, CAB39, CACNB1, CASKIN2, CASP2, CASP3, CCDC25, CCDC33, CCDC40, CCHCR1, CCL5, CCNL1, CDH9, CDK1, CEP57, CHD5, CHEK1, CHI3L1, CHRNG, CISD1, CLCN6,
COASY, COPS7B, COPS8, CPNE3, CREBZF, CYLD, DAPK2, DCP1A, DCPS, DDR2, DEDD, DEPDC5, DHRS2, DIDO1, DMTF1, DNAH17, DNAJC2, DPM3, DSCR4, DYNLL1, E2F2, EBF2, EBP, EHMT1, EIF5A2,
ELAVL1, EMC9, ENOPH1, EWSR1, EXTL1, EYA2, FST, FUBP1, FZR1, GAS1, GATA4, GFER, GFI1B, GORASP2, GRN, GTSE1, GYPA, HK1, HMGCR, HMGCS1, IMPDH1, INPP1, ITGB3BP, KCMF1, KHDC4,
LINC01558, LSR, MAPKAPK5, MTCL1, NALF2, NFE2L2, OGFOD3, OXA1L, PGRMC1, PIN1, PRB1, PROM1, PSME2, PSME3IP1, PYGL, RAB3GAP1, RAB4A, RBM15B, RETREG2, RRN3, RRP12, RXYLT1, SATB2, SGCB, SGF29,
SMARCA4, SMIM7, TFDP1, TMEM109, TRAPPC11, ZDHHC6, ZNF783, ZNF79, ZNF821, ZNF83, ZNHIT2, ZNHIT6
